fluphenazine-1017
Homo sapiens, Harmonizome dataset CMAP Signatures of Differentially Expressed Genes for Small Molecules

Set type: small molecule perturbation
Association: gene-small molecule associations by differential expression of gene following small molecule perturbation
Measurement: gene expression by microarray

Increased expression (100):
EMC1, KDM4B, SQLE, SLC17A5, ALOX15, ANK2, PCNX1, ATF3, SCN11A, KIF13B, BMERB1, PHLDA1, DDIT3, PI4K2A, LPIN1, HIVEP2, SH3BP2, ADAP1, LRRFIP1, PRLR, BHLHE40, VPS53, DDIT4, ZNF500, DSTYK,
TSC22D3, ARTN, FLJ42627, SAT1, GPC4, NDRG1, CAMSAP1, GSAP, PRICKLE3, ULK1, ZNF573, SLC6A6, RPS6KA5, CDK12, TLR2, ARID4B, IDI2-AS1, ISG20, RPS6KA2, PLSCR3, ACVR1B, IFT27, RAD23B, TIMP3, SOX9,
PASK, NKX3-2, UPP1, TCP11L1, EFNB3, ETV5, CD44, ITGA3, HIP1, SFTPB, POMT2, H2BC11, DMXL2, KLF2, RGS10, TAF9B, KLHL24, TRIM2, DTNA, GSK3A, MAGOH2P, SLC7A11, GEM, USP27X, MAFF,
ZNF155, MICOS10P1, ZER1, SYBU, INSIG1, MGC12488, IRS2, EGR1, MPZL1, BIRC3, LSS, CLUHP3, BBS9, ICA1, SPSB1, RDH11, TSPYL2, ZNF76, LDLR, QSER1, VEGFA, CXCR4, MZF1, ICAM1, DUSP4

Decreased expression (100):
CHST10 DBNDD1 TRAIP FOXRED2 CGREF1 KCTD20 CDC25A ANP32A-IT1 PEX26 JRKL FOSL1 KCNMB3 FAAH PARD6A POLR1HASP KATNIP GTPBP3 TMEM177 TIMM50 SLC41A3 LPXN ZNF665 ZNF816 ACTR8 LINC00339
GIT1 SNAPC2 GRTP1 UNC119 PMCH RHPN1-AS1 UTP20 KCTD7 SLC46A3 TTLL1 C6orf47 SIRAL2 EFHD2 PIP5K1A MRM3 SETD1A MMACHC USP36 ZNF324 FICD APOD RNF2 LOC100287590 IL15RA MAFB
MAP1S NDST2 PRMT7 SPRYD7 LMNB1 ORC1 TGFB3 RECQL4 USP18 SLC16A6 ECHDC3 E2F1 HIRA MPI GPR19 LRRC49 YJU2B BCL11B STK16 PAQR3 TFAP4 RBM14 PYCR3 DRC8 LRCH1
CHML DAPP1 XRCC3 TMUB2 GRWD1 SECISBP2 GHR ZNF611 ZNF813 H2AC11 SPINK4 SPIDR OXR1 DHX35 OTUD3 MAGOHB TAF15 HMGB3P1 TPTE ARHGEF26 PTPRU PLCB3 GTF3C5 SLC39A1 TRMT2A
